Gene set: Interleukin Apoptosis Stat6-Dependent Manner GSE79068 1
Species: Mus musculus
Database: Enrichr library RNAseq Automatic GEO Signatures Mouse
Study: GSE79068
Set type: genes differentially expressed between conditions of a GEO RNA-seq study

Up-regulated or higher (250):
Hoxa5 Slc4a5 Mfsd1 Spag1 Pkib Atp11b Glod5 Kdm3a Adgre1 BC100530 Ptpn4 Gas2l1 Arid1b Cd69 Usp20 Aldoc Inppl1 Galnt6 Sema4c Amotl1 Rnf43 Hpse2 Nt5e Zfp991 Sash1
Col6a3 Smpd1 Msl3l2 Itgb5 Il22ra2 Tdrd9 Thbd Entpd4 Hpse Noct Lonrf1 Glipr1 Atp1a3 Grhpr Gm8210 Pbx3 Eif3j2 Stfa1 Cacna1f Resf1 Plod1 St8sia4 Pmaip1 Col11a2 Chd9
Cgnl1 Bcas1 Slc4a8 Gnpda2 Bckdha Cdkn2a Bfsp1 Siae Penk Casp9 Pla2g15 Lgr6 Zfp268 Sack1a Lipo3 Ralgds Rgs11 Nostrin Eml5 Iqcg Fcsk Gapt Slc38a6 Tifab Asns
Gm15280 P2rx1 Phkb Adgrb1 Hoxa9 Hoxa10 Ift57 Nid2 Slc49a4 Sgip1 Slc2a1 Nrg4 Tef Dcun1d1 Diaph3 Gpt2 Erbb3 Ckm Fcho1 Klhl41 Gm13841 Tbc1d30 Foxp1 Man2b2 Cd93
Man2b1 Stk32c Spns1 Arhgef10l Fnbp1l Zdhhc20 Myo18b Mtdh Mag Slc16a10 Osbpl5 Ccdc154 Col19a1 Gm7331 Dnajb4 Ero1a Clec18a Cdk6 Kifc3 Cnot6l Btnl9 Hs3st6 Mzf1 Gstt3 Pfkp
Itpr3 B3gnt8 Hmga2 Gzf1 Pdgfrb Hopx Zfp992 Nphp3 Clec2i Itgb7 Neto2 Sgk3 Zeb2 Gm13456 P4ha1 Mid1-ps1 RP24-560O24.2 Itln1 Zbtb38 Btk Zfp984 Sgsm1 Clstn3 Bcl11b Gm16867
Scpep1 Lat2 Fam174b Colgalt1 Tln2 Hoxa7 Sgms2 Tstd3 Eya1 Rtl6 Pdk1 Mthfd1l Stag3 Igf2bp3 Rhoq Zng1 Prdm16 Rabgap1l Dsp Zfp318 Naglu Klhdc2 Ly6k Gal3st1 Cdk17
Tlcd2 Ppm1e Erbin Jup Tsc22d2 Susd5 Stab1 Gm9800 Gm2a Hpgd Rhoj Ca12 Elf1 Selenom Padi2 Pld3 Manba Cdc14b Bend4 Ttc12 Bmp8a Myo7a Ide Tns4 Ppfibp1
Sgsm2 Ctsa Rnf217 Pax8 Sec16b Ikzf2 Runx2 Gm13081 Cstdc4 Pvr Mef2c Stau2 Selenbp1 Arsa Rasgrf2 Tspoap1 Abcc8 Xpc Arsg Tcf4 Fgfbp3 Pdcd4 Gstm2 Dag1 Dmc1
Gm7972 Pde3b Erdr1x Slc36a4 Tspan17 Rcor2 Krt80 Gm11868 Nxt2 Ptprt Sdk1 Mmp19 Gpx3 Mid1 Armcx4 Dock6 Trib3 Cds1 Rab3gap1 Jag2 Meis1 Abcc2 Gxylt1 Tax1bp1 Syngap1

Down-regulated or lower (250):
Cybb, Pkp4, Rab3d, F2r, Clu, Rassf3, Mgst2, Bst1, Ets1, Shtn1, Slco4c1, Camp, Ppm1m, Hdc, Dntt, Klhdc4, Rflnb, Anxa1, Siglecg, Serpina3b, Hsd11b1, Glrx, Slc43a1, Trp53inp2, S100a8,
Itgb2l, Mmp25, Sirpb1b, Rhou, Ear2, Rmnd5b, Ggt5, Rhobtb3, Cd24a, Wfdc21, Marcks, Mpl, Vcan, Tmem64, Robo3, Lipg, Tnfrsf19, Tceal8, Usp46, Zmynd11, Ccdc125, 4930438A08Rik, Cnn3, Igll1, Dgat1,
Cd177, Pglyrp1, Mmrn1, Tbc1d8, Ppic, Reck, Tgtp2, Treml1, Acvrl1, Ehd3, Serpinf1, Cpne2, Prss57, Vill, Gypc, Pbx1, Ltb4r1, Lyz2, Cavin2, Itga2b, Gnb4, Ctss, Spint1, Septin1, Adgrg7,
Pik3r5, Fpr1, Gucy1b1, Sox13, R3hdm4, Rag1, Hip1r, Ctse, Prdm5, Cibar1, Xrcc5, Ear1, Lcn2, Nsmaf, Vamp5, Chit1, Rnf144a, Slc27a4, Il6ra, Ly6g, Mlst8, Slco3a1, Bhlhb9, Gsap, Rab27b,
Aldh1a1, Fgr, Ctsc, BC035044, Pfkfb4, Oasl2, Slc40a1, Rab38, Fmo5, Mpo, Sh3bp5, Mapk13, Myct1, Mmp8, Tut4, Cyb5r4, A530064D06RIK, Mmp9, Cdc20, 9830107B12RIK, Plscr1, Igkv14-126, Mycn, Ms4a2, Nqo1,
Cd19, Tbc1d4, Septin5, Pde2a, Cyp11a1, Ear6, Tcf19, Hbb-bs, Lgals3bp, Alcam, Kcnk5, Cd2ap, Ica1, Atg16l2, Entpd5, Wdfy1, Dach1, Chi3l1, C5ar1, Glt1d1, Rpl29, Pla2g7, Gca, Dgat2, Cd300lf,
Ncf1, Prom1, Impdh1, Syne1, Lsp1, Pram1, Slfn1, Serpine2, Gja1, Camk2d, Arrb2, Ncf4, Tesk2, Ccr2, Desi1, Arhgef40, Btbd3, Tk1, Slc2a3, Zfp385a, Tmem216, Rcn1, Mrgpra2a, Ifitm6, Ipcef1,
Fkbp9, Hba-a1, Hvcn1, Actn1, Gzmb, Marveld1, Ptger4, Flvcr1, Tie1, Gcnt2, Csf3r, Prg2, Plau, Armcx2, Arhgap9, Cd9, Khdrbs3, Adam19, Tspo2, Prg3, FUT10, Ltf, Tmem176a, Epor, Tal1,
Cchcr1, Trpc6, Il1rn, Plbd1, 6430548M08Rik, Rasl11b, Scml2, Adpgk, Fcnb, Ctla2b, Mfsd2b, Pou2af1, Tgfbi, Hmgn2, Vopp1, Rnd3, Epb41l4b, Tbc1d10c, Rdh12, Prss34, S100a9, Cbx6, Capn11, Mcemp1, Mpeg1,
G6pdx, Ighm, Mxd1, Gm7694, Lrg1, Agpat2, Klf4, Hspa8, Ngp, Gm4631, Nkg7, Tspan13, Slc14a1, Pnkp, St3gal5, Naaa, Ffar2, Epx, Hmgn3, Jchain, Gsdmd, Rab27a, S100a4, Satb1, Fpr2
